# CPC012 MCF7 24H-a8674-10.0

Organism: Homo sapiens
Source: Enrichr library LINCS L1000 Chem Pert
Set type: genes differentially expressed after treatment with a drug or compound
Resource: https://clue.io/

Up-regulated or higher (204):
AASS, ABAT, ABCC3, ACAA2, ACTL7A, ADAM17, ADAMTS7, ADAR, ADARB1, ADCYAP1, ADH5, ADSL, AGFG2, AGPAT2, AKR1C2, AKR1C3, ALPG, ANAPC5, ANK1, APBA1, APEH, APIP, APOE, APPBP2, ARHGAP12,
ARHGAP19, ARHGAP22, ARHGEF18, ARID1A, ASCL1, ATF2, ATP6V0A1, ATP6V0A2, ATP6V0E1, ATXN1, ATXN2L, AVP, BABAM2, BCL6, BMAL1, BTG3, C1QB, CA5BP1, CACNA1D, CACNA1F, CACNB2, CALU, CAPRIN1, CASKIN2, CBLB,
CCDC144A, CCL25, CCNA2, CCND2, CD33, CD93, CDC14A, CDKN2A, CDO1, CEBPD, CEP68, CEP85, CFH, CHIT1, CLCN4, CLEC16A, CLEC4A, CLU, CMAS, COPS7B, COPS8, COPZ1, COPZ2, CRH, CT62,
CTBP2, CTNNA1, CXCR6, DAPK1, DCLK1, DDX31, DICER1, DKFZP434A062, DKK3, DLGAP2, DMWD, DNMT3L, DPM2, DPT, DPY19L2P2, DR1, DST, DTL, DUSP22, EDEM3, EDNRA, EIF3A, ELP4, ENSA, ETV2,
FAM53C, FBXL12, FBXO24, FERMT2, FFAR2, FLJ42627, FMO5, FOXG1, FOXO4, FRS2, FSHB, FSHR, GALR2, GAPDH, GDF10, GHR, GK, GOLGA2, GPRASP3, GRK6, GSTM1, GTF2H3, GUCY1B1, GUCY1B2, H2AX,
HEG1, HIGD1B, HMGXB4, HS2ST1, IFT122, IL17RC, INPP5D, ISYNA1, ITGB1BP2, ITGB4, KAT2B, KAT8, KATNA1, KCNF1, KCNK10, KHDRBS1, KIF17, KNOP1, LEPR, LMO4, LSM14A, MACROH2A1, MAP3K11, MARF1, MIA2,
MLLT11, MTMR1, NEU2, NOX4, NPAS2, NPM1, NPM3, NR3C1, NRP2, NSMAF, NTRK2, OGFRL1, PACSIN3, PATZ1, PCDH1, PID1, PIN1P1, PKP3, PLPBP, PLS1, PMM2, PPIG, PPIL2, PPP2R5B, PPP2R5C,
PPP2R5D, PPP6R1, PTGES, PTK2B, PTPRC, PTPRF, PTPRO, RAB3GAP2, RABL6, RNF34, RPS16, SFI1, SFN, SLC30A3, SMC1A, SNX6, SRCAP, SYNGR3, TBC1D9B, TCP11L1, TDRD3, TMEM80, TOR3A, TTC23, VWA7,
WASHC3, XK, ZC3H7B, ZMIZ1

Down-regulated or lower (122):
- AASDHPPT (aminoadipate-semialdehyde dehydrogenase-phosphopantetheinyl transferase)
- ABHD17A (abhydrolase domain containing 17A, depalmitoylase)
- ABHD4 (abhydrolase domain containing 4, N-acyl phospholipase B)
- ACSL5 (acyl-CoA synthetase long chain family member 5)
- ACTN4 (actinin alpha 4)
- ACTR5 (actin related protein 5)
- ADAM5 (ADAM metallopeptidase domain 5 (pseudogene))
- ADAMTS6 (ADAM metallopeptidase with thrombospondin type 1 motif 6)
- ADCY1 (adenylate cyclase 1)
- ADGRB1 (adhesion G protein-coupled receptor B1)
- ADGRE3 (adhesion G protein-coupled receptor E3)
- AKAP13 (A-kinase anchoring protein 13)
- ALDH4A1 (aldehyde dehydrogenase 4 family member A1)
- ALX3 (ALX homeobox 3)
- AMD1 (adenosylmethionine decarboxylase 1)
- AMH (anti-Mullerian hormone)
- ANXA2 (annexin A2)
- ANXA5 (annexin A5)
- AP1M2 (adaptor related protein complex 1 subunit mu 2)
- ARHGAP44 (Rho GTPase activating protein 44)
- ARL1 (ARF like GTPase 1)
- ARL6IP1 (ARL6 interacting reticulophagy regulator 1)
- ARRB2 (arrestin beta 2)
- ASGR1 (asialoglycoprotein receptor 1)
- ASMT (acetylserotonin O-methyltransferase)
- ATP2A3 (ATPase sarcoplasmic/endoplasmic reticulum Ca2+ transporting 3)
- ATP6V1D (ATPase H+ transporting V1 subunit D)
- ATP8B2 (ATPase phospholipid transporting 8B2)
- ATRX (ATRX chromatin remodeler)
- ATXN7L1 (ataxin 7 like 1)
- BAHD1 (bromo adjacent homology domain containing 1)
- BBS7 (Bardet-Biedl syndrome 7)
- BCL6 (BCL6 transcription repressor)
- BLCAP (BLCAP apoptosis inducing factor)
- C8orf44 (chromosome 8 putative open reading frame 44)
- CACNG2 (calcium voltage-gated channel auxiliary subunit gamma 2)
- CARMIL1 (capping protein regulator and myosin 1 linker 1)
- CD86 (CD86 molecule)
- CDHR5 (cadherin related family member 5)
- CDV3 (CDV3 homolog)
- CES2 (carboxylesterase 2)
- CHAT (choline O-acetyltransferase)
- CHD7 (chromodomain helicase DNA binding protein 7)
- CHD9 (chromodomain helicase DNA binding protein 9)
- CLCA1 (chloride channel accessory 1)
- CLIC3 (CLIC family member 3)
- CLINT1 (clathrin interactor 1)
- CNOT4 (CCR4-NOT transcription complex subunit 4)
- COA1 (cytochrome c oxidase assembly factor 1)
- CRYBB1 (crystallin beta B1)
- CSNK1G1 (casein kinase 1 gamma 1)
- CTRL (chymotrypsin like)
- CYFIP2 (cytoplasmic FMR1 interacting protein 2)
- CYP1A1 (cytochrome P450 family 1 subfamily A member 1)
- DBN1 (drebrin 1)
- DCAF8 (DDB1 and CUL4 associated factor 8)
- DDOST (dolichyl-diphosphooligosaccharide--protein glycosyltransferase non-catalytic subunit)
- DEGS1 (delta 4-desaturase, sphingolipid 1)
- DNAH17 (dynein axonemal heavy chain 17)
- DNAJC4 (DnaJ heat shock protein family (Hsp40) member C4)
- DPP6 (dipeptidyl peptidase like 6)
- DUSP4 (dual specificity phosphatase 4)
- EED (embryonic ectoderm development)
- EFCAB14 (EF-hand calcium binding domain 14)
- ELP1 (elongator acetyltransferase complex subunit 1)
- EML3 (EMAP like 3)
- EVI2B (ecotropic viral integration site 2B)
- FBXO11 (F-box protein 11)
- FERMT2 (FERM domain containing kindlin 2)
- FGFR2 (fibroblast growth factor receptor 2)
- FKBP4 (FKBP prolyl isomerase 4)
- FLJ11292
- GABRR2 (gamma-aminobutyric acid type A receptor subunit rho2)
- GAS2 (growth arrest specific 2)
- GBX1 (gastrulation brain homeobox 1)
- GLOD4 (glyoxalase domain containing 4)
- GNPAT (glyceronephosphate O-acyltransferase)
- GNPDA1 (glucosamine-6-phosphate deaminase 1)
- GP2 (glycoprotein 2)
- GPR161 (G protein-coupled receptor 161)
- GUCY1A2 (guanylate cyclase 1 soluble subunit alpha 2)
- H2AC16 (H2A clustered histone 16)
- HAUS5 (HAUS augmin like complex subunit 5)
- HFE (homeostatic iron regulator)
- HILPDA (hypoxia inducible lipid droplet associated)
- HINT1 (histidine triad nucleotide binding protein 1)
- HLA-DMA (major histocompatibility complex, class II, DM alpha)
- HOXC4 (homeobox C4)
- JMJD6 (jumonji domain containing 6, arginine demethylase and lysine hydroxylase)
- JPT2 (Jupiter microtubule associated homolog 2)
- LINC01565 (long independently transcribed non-coding RNA 1565)
- LYRM1 (LYR motif containing 1)
- MMP2 (matrix metallopeptidase 2)
- MNAT1 (MNAT1 component of CDK activating kinase)
- MRM2 (mitochondrial rRNA methyltransferase 2)
- MRPL19 (mitochondrial ribosomal protein L19)
- MYO1F (myosin IF)
- NPAS2 (neuronal PAS domain protein 2)
- OPLAH (5-oxoprolinase, ATP-hydrolysing)
- PADI3 (peptidyl arginine deiminase 3)
- PCM1 (pericentriolar material 1)
- PLOD3 (procollagen-lysine,2-oxoglutarate 5-dioxygenase 3)
- POP4 (POP4 ribonuclease P/MRP subunit)
- PSMC6 (proteasome 26S subunit, ATPase 6)
- RAB11B (RAB11B, member RAS oncogene family)
- RBM48 (RNA binding motif protein 48)
- RFX5 (regulatory factor X5)
- RPS6 (ribosomal protein S6)
- SHB (SH2 domain containing adaptor protein B)
- SLC25A46 (solute carrier family 25 member 46)
- STAT5B (signal transducer and activator of transcription 5B)
- TAF6 (TATA-box binding protein associated factor 6)
- TCF3 (transcription factor 3)
- TGFBR2 (transforming growth factor beta receptor 2)
- TIMM17B (translocase of inner mitochondrial membrane 17B)
- TRAPPC6A (trafficking protein particle complex subunit 6A)
- TRIB1 (tribbles pseudokinase 1)
- TSPAN3 (tetraspanin 3)
- TUBB6 (tubulin beta 6 class V)
- UBE2L6 (ubiquitin conjugating enzyme E2 L6)
- ZNF839 (zinc finger protein 839)
- ZNF84 (zinc finger protein 84)
